Set: PRKACA
Organism: Homo sapiens
Source: Enrichr library LINCS L1000 CRISPR KO Consensus Sigs
Set type: genes differentially expressed after knockdown, knockout, mutation or overexpression of the named gene
Resource: https://maayanlab.cloud/sigcom-lincs/#/Download

Up-regulated or higher (247):
MAB21L1, STK10, SMAD1, ZCCHC2, MS4A1, PAX5, WNT5A, KRT19, SERPINB6, GCNT3, CX3CL1, TGFBR2, CRIP1, RELN, HSPA6, MEGF6, HEY1, LMOD1, GPR137B, CALD1, ACTA2, LTF, MID1IP1, MDK, ADARB1,
ADH1B, DRAM1, SEL1L3, THBS2, TOX3, NME4, TUBB6, TALDO1, NQO1, HPRT1, ISG20, TUBB2B, FKBP1B, ANO10, SLC15A2, GNG11, FABP4, ZBTB18, AQP1, TFF1, DKK3, PLPP3, TFPI2, CEACAM6, SYNM,
TOR1A, SORL1, ALCAM, ALDH1A1, LYZ, RAMP1, TMOD1, SFN, DBN1, MLPH, KCNN4, RPS4Y1, TUBA1A, SYT17, TACSTD2, ORM1, TBX3, FBLN1, HGD, DEFA4, CYB561, BEX1, AP2B1, FGG, SOX9,
CEBPZ, CNN1, HOPX, TRAF3IP2, AK4, C1S, CD99, TFF3, WSB2, NXN, KLF2, MXI1, LMO3, DES, PRR7, ASB13, SFTPA2, FXYD3, RRAGD, MKNK1, PYCR1, SAMD4A, AHCY, PXMP2, GPNMB,
KIF5C, CHST15, TOM1L1, LAMB1, TRIB3, TUBB, ICA1, COCH, ACOT9, HACD1, TKT, ALAS2, HSPH1, DERA, MME, EEF1A2, FGF13, TPM2, ZMYM2, PLA1A, METRN, HOMER1, CFD, AKAP12, VAT1,
MARCKSL1, IDH1, KRT15, DSP, IL13RA2, G6PD, TTN, BCL2A1, CYB5A, ADAT1, BAG2, DDAH1, ODC1, FHL1, TRIM16, POLR1D, BACH2, PIK3C2B, NID1, GSTM3, CD79A, SPDEF, S100A14, AGR2, SRPX,
CD52, NFIB, HSPA1A, CEP68, SNCA, FOXF2, DDX3Y, GMDS, GALNT12, GATA2, CDC42EP3, QPCT, MYBPC1, STC2, GNAS, CD200, KLF9, ALDH3A2, NEBL, FAR2, AKR1C3, SFTPC, FNBP1L, CRYBG1, PTGIS,
ARPC1B, ALDH1A3, DIO2, BAG3, PLCB4, LTB, CPA3, STK39, CD69, CANT1, DCN, FAH, FGFR3, SLC37A4, IL1R1, DUSP2, EIF1AY, SCGB1A1, EPCAM, TPSB2, CEACAM1, KRT8, SERPINB5, TNIK, ACTN1,
HMOX1, CSTA, RRAS2, ETS1, CAMP, COLEC12, ABCC1, PDZRN3, ADM, S100P, UQCRH, PERP, PIK3R1, THOC5, CHFR, STK26, PLIN2, SDC1, ARHGAP12, MOXD1, STMN2, WIF1, SOCS2, HSPB1, UCHL1,
TPST2, PGD, ZNF84, REV3L, F5, TMEM131L, LAMC1, AMDHD2, F12, TUBB2A, CCNF, RFC5, CRYM, PFN2, DCLK1, LUM, TMEM14B, DPYSL3, MYO1B, GSDME, SERPINB1, TRIM2

Down-regulated or lower (244):
ABHD6, ADA2, ADAM10, ADAP2, AHI1, AKAP8L, AMPD3, AP3D1, APOBEC3B, ATF3, ATP11B, ATP5F1D, ATP6V1B1, ATP8B1, BANK1, BBOX1, BCAM, BHLHE41, BMP2, BST2, C2CD2, CA12, CALCA, CALCB, CAPN2,
CCNE2, CCR2, CD14, CD320, CD4, CD93, CDH6, CDKN2C, CDSN, CFB, CGA, CGRRF1, CHL1, CHN2, CHODL, CHST2, CLASRP, CLDN1, CLEC11A, CLIC5, CLPP, CLTB, CNPY3, COL4A5, COXFA4L2,
CPB1, CPM, CPVL, CREB3L2, CRY1, CSF2RA, CST3, CX3CR1, CXCL1, CXCL14, CXCL3, CYCS, CYP26B1, DAP, DCAF15, DDX10, DDX39A, DEGS1, DHPS, DHRS2, DNM1L, DNM2, DPYD, DUSP5, EPYC,
EVI2A, FABP5, FGL2, FKBP14, FRZB, FUS, GADD45GIP1, GAS1, GAS6, GBP1, GGH, GNA11, GPR37, GSTA4, GSTP1, HACL2, HAUS2, HIGD1A, HLA-DQA1, HMG20B, HNRNPM, HOXB2, HOXB6, HOXC6, HPSE,
HSD11B2, IGFBP5, IL11, IL1B, IL24, INSR, IRF4, ITM2A, ITPRID2, KAZN, KCTD12, KEAP1, KHSRP, KIF20A, KIF5B, KLK5, KLK6, KLK7, KLK8, KRT10, LAMP5, LIMA1, LIMS1, LYPD1, MAGT1,
MAP2K2, MAST4, MCOLN1, MEIS1, MMP1, MNAT1, MRPL34, MSLN, MTM1, MUC16, MYDGF, NAB1, NAPA, NAT1, NBPF10, NDUFB7, NDUFS7, NEFH, NELL2, NLGN4X, NOTCH2, NOTCH2NLA, NOTCH3, NOVA1, NPTN,
NPY1R, NR2F2, NRIP3, NRP1, NTRK2, NTS, NUP62, OLFML2A, OSBPL3, OXR1, P3H2, PCK1, PDE1A, PDE8A, PDGFC, PER3, PICALM, PIN1, PINLYP, PLAU, PLCB3, PLVAP, PNPLA6, POLRMT, PRDX2,
PRKACA, PRKAR1A, PTBP1, PTGER3, PTGER4, PTPRN2, PTTG1IP, QTRT1, RAPGEF5, RCBTB2, RDX, REEP1, RELB, RNASEH2A, RRBP1, RTN1, S100A6, SBNO2, SDC4, SEC61B, SERPINB2, SERPINB4, SERPINB9, SERPINI1, SF3A2,
SLC31A2, SLC33A1, SLC39A6, SLC43A3, SLC4A4, SLCO3A1, SMIM7, SNAI2, SOD2, SOWAHC, SPINK1, ST6GALNAC5, SUSD6, TAOK3, TECR, TGFBI, THBD, TLK2, TMEM100, TMEM259, TMEM87A, TMPRSS3, TMT1A, TNFAIP6, TNFRSF21,
TNFSF10, TNMD, TNPO2, TNS2, TPM4, TPPP3, TRAPPC3, TRIM29, TRMT1, TYK2, TYMP, TYRO3, VAV3, VTCN1, WT1, YTHDF1, ZEB2, ZNF721, ZW10
